Tocainide-67 mg/kg in Corn Oil-Rat-Liver-0.25d
Rattus norvegicus, Enrichr library DrugMatrix

Set type: genes differentially expressed in rat or human cells and tissues after a compound
Resource: https://ntp.niehs.nih.gov/drugmatrix/

Up-regulated or higher (258):
Stat3, Kcna2, Aldh6a1, Marchf6, Urod, Mrps24, Ammecr1l, Asic3, Macroh2a1, Itpa, Gda, Hmgn1, LOC679725, Comt, Tsku, P4hb, Cideb, Atad3a, Osbp, Fcgrt, Ifngr1, Orm1, Rpsa, Smim14, Alcam,
Lrpprc, Fmo3, Slc37a4, Cxcl1, Pmvk, Poglut3, Clk4, Hprt1, Selenop, C2, Cyp51, Gc, Ppif, Ubxn6, Pnpla2, Dnajb9, Pnp, Nme2, Top1, Babam2, Cxxc5, Rps10, Ascc2, Psma6, Galnt2,
Cd302, Apcs, Tob2, Acox1, Pgam1, Mrfap1, Cox18, Glul, Cavin3, Gys2, Slc4a4, Gars1, Chtopl1, Fcna, Dhdds, CES5, Rpl6, RGD1564906, Gnpnat1, Cnpy3, C4bpb, Serpina3c, Gdi2, Uba2, Plbd2,
Tyrobp, Cdv3l1, Sc5d, Zfp354a, Aspg, Hspe1, Itih4, Esd, Psmd3, Mtarc2, Mtss1, Pon1, HSD3B, Usp2, Alb, Stt3b, Rrp7a, Mst1, Crmp1, Dsp, Sult1a1, Supt16h, Uqcrh, Sds, Fmo1,
Slc38a3, Ddx6, Proc, Bri3, Usp5, Atp5mf, Mat1a, Herpud1, C3, Dohh, Atp5mc2, Sorbs1, St3gal6, Lyplal1, Pxmp2, Rnf128, Arl8b, Pigu, Psma4, Srd5a1, Asgr1, Pdrg1, Mrps35, Armc1, RGD1563521,
Pah, Rps8, Apoa2, Ube2b, Larp4b, Tat, Nr0b2, Hmgcr, Shmt2, Pigr, Atp2b1, Cyp7a1, Mdh2, Ei24, Pitpnb, Tmem97, Ubl3, Il6r, Pabir1, Egfr, Ube4b, Enpp2, Selenoi, Tfrc, Prkar2a,
Pemt, Dstn, Ufsp2, Nt5m, Cisd1, Cdc42, Mat2b, Rpp14, Pgk1, Sptbn1, Hacl1, Jkamp, C1qb, Tpt1, Lrp1, Cbs, Acaa2, Mpst, Xylb, Gck, F5, Mxd4, Tmem205, Acyp1, Urah,
Ikzf5, Dynll1, Sap18, Pcsk6, Yipf5, Tmem176a, Atp1b1, Bzw1, Dus1l, Pdia3, Dmgdh, Pdlim1, Nifk, Nedd8, Sult2a1, Rbbp7, Decr1, RGD1565157, Cdo1, Polg2, Alad, Ccdc126, Adtrp, Cyp1a2, Fmo5,
Pgcka1, Sar1b, Nudt4, Slc25a33, Akr1c14, Med11, Plekhf1, Usp7, Cp, Taf4, Tuba1b, Psmb4, C1qbp, Auh, Wsb2, Hnrnpm, Ccl6, Pcf11, C9, Col4a1, Acss2, Nipsnap1, Eif4ebp1, Kdelr2, Ivns1abp,
Aif1, Cyp3a18, Naxe, Idi1, Cyp2c22, C1h11orf58, Furin, Arf5, Slc3a2, Ddx42, Srm, Serp1, Gabarap, Iah1, Utp3, Hspa8, Myadm, Iars1, Vdac3, Hpn, Spp2, Osbpl9, Lamtor1, Apoa5, Psme1,
Gsta3, Tmed9, Psmd4, Snrnp25, Tmed7, Rnf139, Sult1e1, Wbp1l

Down-regulated or lower (342):
Aadac, Aamdc, Abat, Abcc6, Abtb2, Acadl, Acadvl, Acat1, Acly, Acox2, Acsl1, Adh1c, Adhfe1, Adi1, Adipor2, Adnp, Adora3, Adra2b, Agpat2, Akap4, Akr1a1, Akr1d1, Aldh3a2, Amfr, Anapc11,
Ang, Ankmy2, Anp32a, Apoa1, Apoc1, Apoe, Arg1, Arhgef19, Atp1b3, Atp5f1a, Atp5f1c, Atp5f1d, Atp5mc1, Atp5mc3, Atp5po, Atp6v1h, Azgp1, Banf1, Bckdhb, Bet1, Bsg, Btf3, C13h1orf115, Cadps2, Calm3,
Capn15, Ccr5, Cd14, Cdh1, Cdk11bl1, Ces1c, Cfi, Chst10, Churc1, Ciao2a, Cib1, Clpx, Clu, Cmbl, Cmpk1, Cnppd1, Copb2, Cops9, Cox5a, Cox7b, Cpb2, Cpeb4, Cpn1, Cpt1a, Crat,
Crot, Ctbs, Ctdsp1, Cth, Ctsc, Cxcl12, Cyb5a, Cycs, Cyp2a2, Cyp2c11, Cyp2c6, Cyp2e1, Cyp2f4, Cyp4f6, Cyp8b1, Dapk1, Dcxr, Ddc, Degs1, Dgat2, Dlc1, Dnajc3, Dnase1l3, Dnpep, Dpagt1,
Dpp7, Dpys, Echs1, Emc3, Ephx1, Etfb, Ethe1, F10, Fabp1, Fabp7, Fads2, Fah, Fahd2a, Farsb, Fasn, Fbp1, Fbxo9, Fetub, Fgb, Fmc1, Ftcd, Fth1, G0s2, G6pc1, Gamt,
Gbe1, Gcgr, Gckr, Gldc, Glod5, Gls2, Gnb1, Gnmt, Grhpr, Gspt1, Gsta2, Gstm1, Gstt3, Gucy1b2, H1f0, Haao, Hadhb, Hal, Hao2, Havcr1, Hhex, Hibadh, Hmga2, Hnrnpk, Hp,
Hrg, Hrk, Hsd17b10, Hsd17b2, Hsd17b6, Hsd3b7, Hspa5, Hspb3, Immt, Inhbe, Insig2, Irf9, Khk, Klkb1, Kynu, Lage3, Lamp2, Lcat, Ldha, Ldhal1, LOC302085, LOC685548, Lrba, Lsm5, Map2k5,
Mcee, Mgat3, Mgat4b, Mgst1, Mmp2, Mocs1, Mpc1, Mpnd, Mrpl28, Mrpl30, Mrps12, Mrps23, Mrps33, Mrps7, Msmo1, Msrb1, Ndufa10l1, Ndufb10, Ndufb2, Ndufb5, Ndufb7, Ndufb8, Ndufs7, Nedd4, Ninj1,
Nit1, Nit2, Nlgn2, Nme3, Nptxr, Nr1h3, Nr1h4, Nr1i2, Nrbp2, Nsdhl, Nupr1, Oaf, Optn, Otc, Ovca2, Park7, Pbld1, Pccb, Pck1, Pdia4, Pecr, Pet100, Pgap6, Pgrmc1, Pgrmc2,
Pip5k1c, Pkdcc, Pklr, Plbd1, Pld2, Polr2i, Popdc2, Ppcs, Ppp1r3c, Prdx1, Prdx4, Prodh2, Prph, Psmb3, Psmb7, Psmd12, Psmd2, Psme4, Pts, Pyroxd2, Qprt, Rab11a, Rab17, Rack1, Ran,
Rarres2, Rbp1, Rcbtb2, Rdh11, Rdh7, Reep6, RGD1565889, Rida, Rnase4, Rnf10, Rpl10, Rpl10a, Rpl12, Rpl32, Rps11, Rps15, Rps17, Rps19, Rps20, Rtl8a, Sccpdh, Scn4a, Scoc, Scp2, Sdf4,
Sdhb, Selenbp1, Sephs2, Septin9, Serf2, Serpina11, Serpina3m, Serpina3n, Serpind1, Serping1, Sert1, Shfl, Sigmar1, Slc16a1, Slc19a2, Slc22a1, Slc22a18, Slc25a25, Slc39a4, Slco2b1, Slpi, Smad5, Smpd1, Sorbs2, Sparc,
Ssna1, Stac3, Stard10, Steap3, SULT1C1, Sumo3, Tacr1, Taf11, Tardbp, Tbca, Thada, Thap3, Tm4sf4, Tmbim6, Tmem150a, Tmt1a, Tmub1, Tollip, Tram1, Tsc22d1, Tspan31, Tst, Txn1, Txndc12, Txnip,
Ube2l6, Uckl1, Ugdh, UGT1A6, Ugt2b15, Unc5a, Use1, Vdac2, Vkorc1, Vmp1, Vps25, Vtn, Wdr12, Wdr83os, Wfdc2, Zfp36l1, Zfyve21
